Gene list: Pyruvate Carrier Enforces Enabling GSE122711 1
Species: Mus musculus
Database: Enrichr library RNAseq Automatic GEO Signatures Mouse
Study: GSE122711
Set type: genes differentially expressed between conditions of a GEO RNA-seq study

Up-regulated or higher (250):
Gaa, Grina, Gpi1, Scpep1, Dad1, Fam120a, Dhdds, Scd2, Txn2, Syngr2, Aldoa, Dis3l2, A430005L14Rik, Rnf43, Dhx30, G6pdx, Agrn, Rpl36a-ps1, Rilpl2, Map1s, Gpat4, Rragd, Tars1, Slc35e1, Fmnl1,
Eefsec, Nars1, Arhgdia, Pik3r4, Rab7, Nr1h2, Gpaa1, Mycbp2, Socs3, Ints4, Ift140, Csk, Sin3b, Il12rb1, Sh3bgrl3, Polr2j, Slc2a8, Scap, Rnps1, Oxa1l, Fasn, Ndufa3, Dpy30, Man2b2, Actg1,
Tbc1d19, Agpat1, Gapdh, Rps11, Eif3d, Srf, Treml6, Ubqln4, Elmo1, Clic4, Mavs, Carm1, mt-Nd1, Aen, Lpin2, Sec23b, Gm10175, Vim, Ca11, Map2k3, Mdh2, Rps25-ps1, Rbm14, Tomm34, Kcnq5,
Clstn1, Camsap1, Inpp5d, Hyou1, Ywhae, Mov10, Slc7a5, Tonsl, Nup98, Naip2, Unc80, Sil1, Tcea1-ps1, Babam2, Emd, Hipk2, Faap100, Ryk, Arrb2, Nfatc2, Gm14305, Jak3, Cbx3-ps6, AU040320, Nfil3,
Ythdf2, Gmppa, Phlda3, Tnfrsf1b, Cdk2ap1, Gna12, H4c14, Ccdc92, Atf6, Nlgn2, Cyfip2, Polk, Tmem94, Coro2a, N4bp1, Pitpnm1, Ptprs, Rhog, Mccc2, Eno1, Sva, Adissp, Noc4l, Hoxa7, Socs1,
Fam20a, Vwa5a, Mpst, Tpi1, Csnk2b, Vkorc1, Atp5f1d, Bahd1, Gm7536, Xpot, Bltp3a, Gsto1, Slco4a1, Abi3, Il3ra, Pigs, Zfp36, Med15, Klf4, Pmm1, Glmp, Nucb1, Git1, Laptm5, Fbxo42,
Nfkbid, Ddost, Ptges3-ps, Sod1, Rpl30-ps10, Pabpc1, Ptger1, Lamtor1, Pex26, Map3k11, Prelid2, mt-Nd2, Dtx3, Plbd2, Fbxw8, Simc1, Commd10, Fbxl19, Rnf10, Repin1, Vps25, Ap2a1, Sugp1, Napa, Trip10,
Eloa, Tnfsf8, Cog7, Gm15542, Elovl1, Gpkow, Gba1, Sgta, Rara, Aup1, Dipk1b, Dlat, Fyb1, Mrpl52, Ankrd13b, Ubap2, Akna, Slc7a1, Bri3bp, Kcnk6, Ubash3a, Cd44, Dynll1, Pigu, Pwwp2b,
Srrm2, Sf3a1, Zfpm1, Gm28661, Bhlhe40, Ifitm1, Lilrb4a, Psat1, Wbp11, Zxda, Plk3, Prkx, Prcc, Irf2bp2, BC017643, GM11518, Acox3, Adam17, Ssbp4, Rxra, Sdha, Babam1, Daglb, Gm9794, Atp5if1,
Rps16, Atp5mf, Cox6b1, Ints3, Csprs, H3f3c, Csnk2a1-ps3, Dpagt1, Prelid1, Aars1, Dynlrb1, Myd88, Plp2, Ncf4, Scamp3, Cherp, Nans, Foxk2, Tprn, Mtrnr2l7, Mvb12b, Epop, Stat3, Sf3b2, Polr2c

Down-regulated or lower (250):
Ddx46, Pycr2, Frat1, Rhoh, Arap3, Rnf167, Atg13, Cfl2, Spats2l, Utp3, Apol7c, Zdhhc15, Dcaf6, Thumpd2, Oard1, Slc28a2, Ado, GM10040, Dhx58, Ctbs, Casd1, Arglu1, F8a, Mocs2, Golga1,
Zmym1, Pcsk1, Arrdc3, Selenon, Cxcr2, Dennd6a, Cstf2t, Ezr, Oas1b, Pde4b, Gpcpd1, Lypd6b, Arl14ep, Abhd10, Atp1b1, Atg14, Polr2m, mt-Nd3, Pdk1, Zbtb26, Zfp626, Pip5k1a, Mto1, Grm6, Wnt5b,
Txnip, Noazfp, Slc25a36, Ap1m2, Abraxas1, Nasp, Derl1, Trmt10c, Gm4924, Prpf4b, Luc7l3, Lsm8, Cyp2r1, Atxn7l3b, Zfp14, Hnrnpm, Zkscan14, Osbpl8, Clk1, 1110059E24Rik, Slc26a1, Tmed2b, Rsrp1, Rasgrf2, Mx2,
Elmo3, Ankra2, Zfp110, Gimap6, Nhsl1, Zfp354c, Fahd1, Zbtb5, Hp1bp3, Edem1, Cdkl5, Tspyl4, Pnpla8, Mettl9, Tsn, Fan1, Faim, Zfp322a, Ifit3b, Nsmce4a, Dapl1, Ehhadh, Zfp879, Trnt1, Map7,
Tubgcp5, Mylpf, Dntt, Morc3, Gm2810, Stag1, Ddx60, Ktn1, Frat2, Parl, Gmfb, Glt8d1, Acyp1, Tmie, Xlr4c, Mfsd8, Tmem183a, Pot1a, Tnfaip8l1, Galnt9, Zfp260, Smurf1, Lig4, Il1b, Amn1,
Crbn, Zfp455, Zfand3, Patj, Zfp644, Dlg1, Wfikkn2, Nsd1, Pygo1, Rsad2, Rnf113a2, Cand1, Suds3, Gm15443, Gm1123, Timm21, Htatsf1, Oga, Gm5134, Mbtps1, Xlr4a, Zfp955a, Rab2a, Gprc5b, Pex2,
Scp2, Xlr4b, Rab3ip, Gabrr2, Csf3r, Agbl3, Irgc, Irf6, Polg2, Gm14654, Eif5b, Ifit1, Als2cl, Kcnh3, Msl3l2, Rbmx, Emc9, Rfesd, Spaca1, Ip6k2, Lef1, Scml4, Zfp709, Uvrag, Dync1li2,
Phf20, Gm11346, Zfp606, Zfp146, Elmod2, Cfap97, Alyref2, G2e3, Slf1, Traf3ip3, Fam240a, 5730480H06Rik, Rftn2, Ypel5, Gtf2i, Afp, Aldh1l1, Wdr37, Isoc1, Tfam, Ulk4, Lsr, Usp18, Gm15280, Galnt11,
Zfp619, Med18, Dhtkd1, Trav3-3, Fam76b, Slc28a2b, Rasl11b, Alg11, Ampd1, Cyp4f17, Zfp365, U2af1l4, Oasl1, Phospho2, Enthd1, Dnah8, Eif4a2, Aim2, Wdr20, Hnrnpu, Glt8d2, Mpc1, Npc2, Zfp968, Kbtbd2,
Pex3, Itk, Smc3, Itch, Cdk19, Ltn1, Nlk, Kctd2, Arrdc4, Hmgn1, Gtf3c3, Herc6, Zfp773, Smad4, Tet1, Il6st, Gm20696, CAAA01180111.1, Slfn8, Zfp869, Cep97, Tmem126b, Pggt1b, Cripto, Miso1
